# Triclosan_COLO 205

Organism: Homo sapiens
Source: Harmonizome dataset Tahoe Therapeutics Tahoe 100M Perturbation Atlas
Set type: drug perturbation
Association: gene-drug perturbation associations by differential expression of gene following drug perturbation
Measurement: gene expression by RNA-seq

Triclosan perturbation in COLO 205 cell line (Tahoe Therapeutics)

Increased expression (100):
MACC1 SYNE2 LMO7 STAT1 MYO1E GMDS MBNL2 PARP14 TMC5 VCL PLSCR1 NAMPT CHST11 CANX PATJ SPTBN1 ENO1 SAMD4A GOLGB1 IGF1R FNDC3A SLC12A2 TJP1 BTBD9 PHF3
RIGI NCEH1 SIPA1L2 FOXP1 ITGA6 LCN2 STK24 EHBP1 MYL6 MECOM HSP90B1 PRKG1 EGLN3 LPP FHIT CEMIP RAD51B KTN1 ATXN1 ANXA3 NCKAP5 ENOX1 TMED2 ARHGEF38 LDLRAD4
RABGAP1L TRIO CDHR2 MCU LRBA PLCH1 SPIDR AOPEP DSTN XRRA1 ASH1L SMYD3 MINDY2 XRCC5 DSPP YAP1 VWA8 ITPR2 CRIM1 SPATA13 EREG ARL15 CDK6 ADAM10 RBM26
LUC7L3 UTRN JMJD1C EIF4B CHD1 DTX3L AATF NEBL VPS13B TBC1D22A BOD1L1 TMTC2 ETV6 NPM1 SNTB1 ST14 CD44 PTPN4 SET WWOX SKAP1 MEIS2 SIPA1L1 GALK2 ZNF841

Decreased expression (100):
- GAPDH (glyceraldehyde-3-phosphate dehydrogenase)
- TPT1 (tumor protein, translationally-controlled 1)
- NDRG1 (N-myc downstream regulated 1)
- HLA-B (major histocompatibility complex, class I, B)
- PTMA (prothymosin alpha)
- EGR1 (early growth response 1)
- C6orf132 (chromosome 6 open reading frame 132)
- PKM (pyruvate kinase M1/2)
- TXNIP (thioredoxin interacting protein)
- B2M (beta-2-microglobulin)
- RHOBTB3 (Rho related BTB domain containing 3)
- FTH1 (ferritin heavy chain 1)
- P4HB (prolyl 4-hydroxylase subunit beta)
- RPL35A (ribosomal protein L35a)
- LOC112694756 (uncharaterized LOC112694756)
- N4BP2L2 (NEDD4 binding protein 2 like 2)
- TSC22D2 (TSC22 domain family member 2)
- FTL (ferritin light chain)
- RNF213 (ring finger protein 213)
- MT2A (metallothionein 2A)
- TSC22D1 (TSC22 domain family member 1)
- IFI6 (interferon alpha inducible protein 6)
- PGK1 (phosphoglycerate kinase 1)
- HLA-A (major histocompatibility complex, class I, A)
- ZMYND8 (zinc finger MYND-type containing 8)
- ABCA1 (ATP binding cassette subfamily A member 1)
- POLR2A (RNA polymerase II subunit A)
- PARP4 (poly(ADP-ribose) polymerase family member 4)
- FNDC3B (fibronectin type III domain containing 3B)
- HLA-C (major histocompatibility complex, class I, C)
- TMSB10 (thymosin beta 10)
- GNAS (GNAS complex locus)
- RPL23 (ribosomal protein L23)
- INTS6 (integrator complex subunit 6)
- PERP (p53 apoptosis effector related to PMP22)
- SREBF2 (sterol regulatory element binding transcription factor 2)
- KRT19 (keratin 19)
- ABLIM1 (actin binding LIM protein 1)
- NPEPPS (aminopeptidase puromycin sensitive)
- S100A6 (S100 calcium binding protein A6)
- ZFP36L1 (ZFP36 like 1 zinc finger CCCH-type)
- TMPRSS4 (transmembrane serine protease 4)
- SRRM2 (serine/arginine repetitive matrix 2)
- HLA-E (major histocompatibility complex, class I, E)
- RBM39 (RNA binding motif protein 39)
- P4HA1 (prolyl 4-hydroxylase subunit alpha 1)
- FOXO3 (forkhead box O3)
- ACTG1 (actin gamma 1)
- SLC38A1 (solute carrier family 38 member 1)
- GFPT1 (glutamine--fructose-6-phosphate transaminase 1)
- SQSTM1 (sequestosome 1)
- ATP2C2 (ATPase secretory pathway Ca2+ transporting 2)
- FNIP1 (folliculin interacting protein 1)
- YWHAZ (tyrosine 3-monooxygenase/tryptophan 5-monooxygenase activation protein zeta)
- MSI2 (musashi RNA binding protein 2)
- BAIAP2L1 (BAR/IMD domain containing adaptor protein 2 like 1)
- H1-0 (H1.0 linker histone)
- RNF149 (ring finger protein 149)
- PRKCA (protein kinase C alpha)
- SORBS1 (sorbin and SH3 domain containing 1)
- RPL19 (ribosomal protein L19)
- SPG11 (SPG11 vesicle trafficking associated, spatacsin)
- RBCK1 (RANBP2-type and C3HC4-type zinc finger containing 1)
- USP53 (ubiquitin specific peptidase 53)
- RPLP1 (ribosomal protein lateral stalk subunit P1)
- UBC (ubiquitin C)
- VDAC1 (voltage dependent anion channel 1)
- PPDPF (pancreatic progenitor cell differentiation and proliferation factor)
- KIAA1217 (KIAA1217)
- IFI27 (interferon alpha inducible protein 27)
- DNM2 (dynamin 2)
- STAU1 (staufen double-stranded RNA binding protein 1)
- H3-3B (H3.3 histone B)
- ABCC3 (ATP binding cassette subfamily C member 3)
- IFIT2 (interferon induced protein with tetratricopeptide repeats 2)
- ANXA4 (annexin A4)
- S100A10 (S100 calcium binding protein A10)
- SLC2A1 (solute carrier family 2 member 1)
- ACBD3 (acyl-CoA binding domain containing 3)
- HMGB1 (high mobility group box 1)
- RPS6 (ribosomal protein S6)
- APOL1 (apolipoprotein L1)
- GNPDA1 (glucosamine-6-phosphate deaminase 1)
- RNF43 (ring finger protein 43)
- RPL7L1 (ribosomal protein L7 like 1)
- KPNB1 (karyopherin subunit beta 1)
- HBS1L (HBS1 like translational GTPase)
- FOSL2 (FOS like 2, AP-1 transcription factor subunit)
- TM4SF19 (transmembrane 4 L six family member 19)
- NFAT5 (nuclear factor of activated T cells 5)
- PTPRF (protein tyrosine phosphatase receptor type F)
- ITGB4 (integrin subunit beta 4)
- GLO1 (glyoxalase I)
- TFF3 (trefoil factor 3)
- NT5C2 (5'-nucleotidase, cytosolic II)
- LRCH1 (leucine rich repeats and calponin homology domain containing 1)
- ACSL4 (acyl-CoA synthetase long chain family member 4)
- MXD1 (MAX dimerization protein 1)
- RAB10 (RAB10, member RAS oncogene family)
- DCAF7 (DDB1 and CUL4 associated factor 7)
